Organism: Mus musculus
Source: Enrichr library Ligand Perturbations from GEO
Set type: genes differentially expressed after treatment with a ligand
Resource: http://www.ncbi.nlm.nih.gov/geo/

Up-regulated or higher (372):
Ogn, Ccn2, Caskin2, Unc45a, Map1lc3b, Id1, Lrig1, Eif2s2, Ubb, Ubtf, Rhou, Srm, Rps27l, Hsph1, E2f6, Slc35b1, Pptc7, Dnttip2, Pdgfrb, Dusp2, Vapa, Chchd2, Errfi1, Med10, Mrpl20,
Csnk1a1, Dnajb1, Kcns3, Bcar1, Hnrnpab, Plcd1, Phlda1, Chsy1, Lamb1, Bcat1, Mad2l1, Atf3, Col6a4, 3000002C10Rik, Slc25a5, Gdf15, Septin9, Hspa5, Prrx2, Zfp469, Eif3g, Cygb, Fos, Aebp1, Cldn7,
Ralb, Efnb3, Uqcrfs1, Dctn6, Hbegf, Trim47, Stat5a, Ets2, Vegfa, Saraf, Bccip, Adh1, Creld2, Ube2s, Vps37b, Tbc1d10b, Hsd17b11, Slc6a2, Inppl1, Ccdc85b, Cyp2s1, Akt1, Dgka, Ldlr, Arhgef17,
Cox5a, Klk1b5, Prelid3b, Ppid, Pim3, Zbtb35, Snrk, Sertad1, Midn, Fbxo31, Myl9, Cdr2l, Wdr1, Mesd, Hyal2, Tmem98, Jph2, Nfkbia, Cct7, Gsn, Cluh, Ddx54, Hagh, 4833439L19Rik, Tns1,
D630039A03Rik, Actr3, Tlnrd1, Aqp5, Lars2, Ankrd46, Ngdn, Hnrnpu, Rab34, Ptma, Slc66a3, Klhl41, Tmem200a, Ckap4, Il11ra1, Fkbp11, Atf4, Blnk, Whrn, Acta2, H2ax, Mknk2, Pakap, Pgam1, Scd2,
Bag5, Morf4l2, Mtch1, Plet1, Zfpm1, Sbds, Bag2, Wfs1, Jund, Ddx17, Grn, Ltbr, Jun, Pcbp1, Mdh2, Tpm4, Ramp3, Gpsm1, Aldh1a2, AI661453, Txndc17, Ackr3, Bcar3, Lrpap1, Srebf1,
Wwc2, Cc2d1a, Gpx4, Ftl1, Nr4a1, Nectin1, Tsen54, Cycs, Phc2, Ppp2r2c, Pnp, Purb, Tra2a, Limd1, Tex2, Litaf, Stat3, Tmcc3, 2310022B05Rik, Cdc42ep1, Psmb4, Sumo1, Hba-a1, Magoh, Mcl1,
Nop58, 2510039O18Rik, Nhp2, Ezr, Cox6a1, Palld, Hba-a2, Fermt2, Anp32b, Rab5if, Fbl, Rpl15, Pparg, Lrrc58, Maff, Hbb-bt, Jdp2, F3, Atp1a1, Oaz1, Junb, Fbln2, Nfe2l1, Eif4a1, Timm10,
Htra3, Adamts4, Btg2, Dennd2a, Perp, Ss18, Hnrnpk, Ubc, Hmgb1-rs17, Herpud1, Nfil3, Dusp7, Akirin1, Hmga1, Cxxc5, Nrp2, Twist2, Atf5, Pigt, Actg1, Tnfrsf12a, Srf, Odc1, Inhbb, Srrm2,
Ier5, Ptges, Sh3pxd2a, Gdf1, Scyl1, Dab2ip, Tiparp, Egr1, Gas6, Myh9, Wt1, Slc39a7, Ddx5, Rbmxl1, Tppp3, Isyna1, Timp3, Klk1b1, P4ha2, Pacsin3, Eif4h, Gnl2, Polr2m, Cebpd, Socs1,
Lsr, Nop2, Ngfr, Ube2e1, Nop56, Dok7, Cebpb, Nrip1, Arc, Cnn1, Pgf, Tm4sf1, Crispld2, Tesk1, Csrp1, Dhx32, Hnrnpm, Krt85, Ptpn1, Map7d1, Klf4, Eif3l, Traf4, Mrpl43, Hsp90aa1,
Gpx1, Klf2, Sphk1, Ppp2r2d, Rhoc, Rasl2-9, Srgn, Polr2e, Eva1a, Lgals1, Htra1, Mad2l2, Ccdc102a, Polr2l, Nt5dc3, Zyx, Ier3, Ctsb, Pcp4l1, D430019H16Rik, Dio3, Plekhg3, Adcy9, Itgb5, Lzts2,
Neat1, Efnb1, Myl6, Psen2, Ncor2, Ran, Fpgs, Mnt, Col8a2, Raly, Lmod1, Msrb1, Lmna, Hnrnph1, Tuba1c, Hspb8, Adamts1, Cnn2, Klk1b3, Ppp1r14a, Gadd45g, Fam110b, Fhl2, Pcna, Mat2a,
Tmed9, Nrtn, Mt2, Hspa8, Padi1, Ccdc86, Mapkapk2, Ppan, Myl12b, Aldoa, Ptprf, Ier2, Setd2, Nip7, Psmd3, Srsf2, Nxph3, Pdxk, Socs3, Tubb6, Cnbp, Txnrd1, Foxo6, Sfpq, Phldb1,
Eif1, Crocc, Slc12a4, Alas1, Atp5mc3, Rheb, Ccn1, Gpr146, Gadd45a, Hnrnpf, H3f3b, Ctps1, Slc16a1, Hspd1, Greb1, Map2k1, Snx5, Rasd1, Wnt4, Ckb, Utp3, Tnfrsf1a

Down-regulated or lower (228):
Ldhb, Tomm7, Snhg18, Ak3, Mgst1, Rps23, Nr2f2, Galnt15, Rpl7, Ubald2, Cldn5, Hoxa11, Ccdc80, Plin2, Rdm1, Meis2, Rps19, Rpl27, Cd63, Rpl38, Nupr1, Rpl17, Selenop, Igtp, Rpl19,
Gm6548, Tspan4, Mmp11, Rps3a1, Gabarapl1, Chchd10, Rpl34, Cst3, Rpl22, Thra, Dcn, Rps9, Mical1, Scx, Serpina1d, Plekho1, Eef1a1, Pamr1, Tubb5, Krt18, Npm1, Cd83, Rpl39, Rpl30, Rabac1,
Ctdsp2, Tpt1, Selenbp2, Ptgr3, Taldo1, Rpl12, H2-T23, Rps11, Ebp, Fam171a2, Irf6, Col1a2, Rpl23a, Angptl4, Ehmt2, Pbxip1, Cys1, Slc39a4, Gng11, Rps15a, Irgm2, Wfdc2, Tuba1a, Slc6a6, Ifitm1,
Lrrc17, Eif3h, Fbxo32, Bok, Rpl9, MARC2, Clic1, Rpl23, C3, Anapc13, Prxl2a, Gpi1, Lyz2, Apoe, H2-Q7, Ctsh, Rpl36, Rpl36a, Rps29, Dpt, Rps5, Sqstm1, Slc25a11, Haus4, Plin3,
Echdc2, Fhl1, Grb7, H2-D1, Igfbp6, Rps28, Fabp4, Atp5if1, Dusp26, Tgfbi, Myh11, Rps20, Rps17, Cavin2, Gbp2, Eeig2, Rpl41, Selenbp1, Nelfb, Rpl28, Apcdd1, Fth1, Acbd4, Arhgef25, Tgif2,
Rps8, mt-Co2, Rpl32, Cnppd1, Nod1, Rpl3, Sprr2a1, Rspo1, Mgp, Rps21, Cfd, Fzd1, Dbp, H2-Q2, Rgs2, Ndufb11, Rpl18, Lrig3, Rps27, Rpl11, Iigp1, Hyi, H2-T10, Hic1, Rsrp1,
Rps16, Rplp2, Plekhs1, Txnip, Casp2, Plpp3, Rab7b, Nbl1, Ndufa13, Rarres2, Gstm3, Sparcl1, Btg1, Gas5, Uba52, Fance, Hdac5, Gstm1, Zbtb12, Amer1, Sox4, Tmem140, CCL21C, Ifngr1, Pagr1a,
Rpl7a, Antkmt, Rack1, Nenf, Pmp22, Gm13777, Ifitm3, Krtap4-6, H2az2, Atp5f1c, Lpar6, Rpl26, Prmt2, Pcmtd1, Vim, Rgma, Kank3, Eci2, Rps3, Ifi27l2a, Tmem50a, Aqp1, Ppic, Cbr3, Grcc10,
Timp2, Hoxa10, Fau, Ltbp4, Rpl13, Marcks, Kcnj8, Adgra2, Mmrn2, Gas1, Rplp1, Mfge8, Rpl5, Rpl37a, Rpl8, Fxyd6, Casp4, Rps7, S100a6, Rps14, Zfp503, Rpl35, Sesn1, Lum, Rpl6,
Rpl18a, S100a10, Rps18

Gene set: 17beta-estradiol_mouse_uterus_GSE38800_ligand:121
Study: GSE38800
